Gene set: CPC020 HA1E 6H-BRD-A31312900-10.0
Species: Homo sapiens
Database: Enrichr library LINCS L1000 Chem Pert
Set type: genes differentially expressed after treatment with a drug or compound
Resource: https://clue.io/

Up-regulated or higher (47):
- PATJ (PATJ crumbs cell polarity complex component)
- PTGDR (prostaglandin D2 receptor)
- MARS1 (methionyl-tRNA synthetase 1)
- ARID4B (AT-rich interaction domain 4B)
- ICAM3 (intercellular adhesion molecule 3)
- NPHP4 (nephrocystin 4)
- EIF3M (eukaryotic translation initiation factor 3 subunit M)
- PARM1 (prostate androgen-regulated mucin-like protein 1)
- DNAJC6 (DnaJ heat shock protein family (Hsp40) member C6)
- XK (X-linked Kx blood group antigen, Kell and VPS13A binding protein)
- TM4SF1 (transmembrane 4 L six family member 1)
- ESR1 (estrogen receptor 1)
- IGF1R (insulin like growth factor 1 receptor)
- BRD3OS (BRD3 opposite strand)
- AAK1 (AP2 associated kinase 1)
- NCK1 (NCK adaptor protein 1)
- RTN3 (reticulon 3)
- JUN (Jun proto-oncogene, AP-1 transcription factor subunit)
- KLHL9 (kelch like family member 9)
- H2BC8 (H2B clustered histone 8)
- HTR3A (5-hydroxytryptamine receptor 3A)
- IFI44L (interferon induced protein 44 like)
- EIF4B (eukaryotic translation initiation factor 4B)
- AP3S2 (adaptor related protein complex 3 subunit sigma 2)
- ZNF10 (zinc finger protein 10)
- HUNK (hormonally up-regulated Neu-associated kinase)
- ENTREP3 (endosomal transmembrane epsin interactor 3)
- WASHC3 (WASH complex subunit 3)
- DNMT1 (DNA methyltransferase 1)
- CDC14A (cell division cycle 14A)
- ANK2 (ankyrin 2)
- GNAT1 (G protein subunit alpha transducin 1)
- NPTN (neuroplastin)
- SFRP1 (secreted frizzled related protein 1)
- LSM14A (LSM14A mRNA processing body assembly factor)
- GRIK1 (glutamate ionotropic receptor kainate type subunit 1)
- IL16 (interleukin 16)
- CNOT3 (CCR4-NOT transcription complex subunit 3)
- CNOT8 (CCR4-NOT transcription complex subunit 8)
- FPGS (folylpolyglutamate synthase)
- ATXN2L (ataxin 2 like)
- HNRNPA3 (heterogeneous nuclear ribonucleoprotein A3)
- DNTTIP2 (deoxynucleotidyltransferase terminal interacting protein 2)
- NRIP3 (nuclear receptor interacting protein 3)
- ADCY1 (adenylate cyclase 1)
- IL13RA1 (interleukin 13 receptor subunit alpha 1)
- ETF1 (eukaryotic translation termination factor 1)

Down-regulated or lower (36):
GAPVD1, CYP4B1, HCG4, BMP7, CAPRIN1, CACNB1, UTP25, ASIC2, RAB11B, DSCR4, KDELR2, CYP2A7, HADHB, CYP17A1, CALCB, PSMD4, WDR26, ATXN7L1, DHRS2, CIB2, CAMK1G, SKIC2, PGRMC1, FRMPD4, PUM2,
DDR1, HOXD11, GATA3, EBF2, FGL1, COPS3, NCK2, DNAJC4, BMP8A, PRB1, FDFT1
